Ethylene Glycol-3525 mg/kg in Water-Rat-Liver-3d
Rattus norvegicus, Enrichr library DrugMatrix

Set type: genes differentially expressed in rat or human cells and tissues after a compound
Resource: https://ntp.niehs.nih.gov/drugmatrix/

Up-regulated or higher (338):
Nme2, Sfr1, Stbd1, Timm23, Serpina10, Tardbp, Ankrd13c, Bckdhb, Fbxo7, Kdelr2, Tbce, Pgcka1, Micos10, Cdh1, Commd8, Osbpl9, Selenow, Mrpl43, Tmed9, Cnn3, Dusp7, Tmed7, Fkbp11, Eif2s2, Cib1,
Itih4, Nudt21, Cyp3a18, Popdc2, Thada, Ttc1, Sult1b1, Mrps24, Washc3, Cops9, Lypla2, Herpud1, Rps8, Dnaja2, Eif4ebp1, Nqo1, Ndufb11, Rbis, Emc3, Bet1, Ndufa10l1, Rcbtb2, Ik, Rps11, Sec11a,
Cela1, Itih3, Farsb, Fam98a, Ebpl, Atp5mf, Pgap6, Decr1, Rab38, Cd1d1, Cyp2c6, Rpl10, Afg3l2, Nek7, Cyp51, Ubl3, Cmbl, Tmem9b, Yipf5, Fabp1, Auh, Rpl18, Tpt1, Abcb11, RGD1564906,
Rarres2, Timm8a1, Dnajc15, Lrpprc, Osgin1, Pnrc2, H1f0, Pnpla2, Serpina3n, Cstb, Jade1, Marchf6, Mrpl16, Mrpl17, Acaa2, Pole4, Rpl23, Clns1a, Psmd6, Adhfe1, Cxcl1, C1qbp, Vdac3, Snrpel1, Cars1,
C2, Mrps31, Slc40a1, Ufsp2, Depp1, Pemt, Rps20, Cmpk1, Atp5mc3, Fndc3a, Acox2, Slc26a8, Slc25a3, Pxmp2, A2m, Rnaset2, Unc50, Use1, Lamtor2, Cd63, Ldha, Uba2, Copb2, Psmb2, Bola1,
Tmem126a, Il33, Sult1e1, Pgam1, Spp2, Fahd2a, Vrk3, Jtb, Upb1, Akr7a3, Vps51, Sec23b, Psat1, Vegfa, Zfand6, Proc, Mrps35, Pgk1, Hmgn1, Thap3, Tacr1, Mrps30, Adi1, Orm1, Bri3,
Parl, Arl1, Smim7, Psmc4, Psma4, Rps17, Fmo5, Fundc1, Mat1a, Lmbrd1, Rheb, Rack1, Cyp2c22, Sdhb, Nlrp6, Rad23b, Nae1, Nedd8, Pop5, Apcs, Rpl10a, Atp5mc1, Cxxc5, Nipsnap3a, Kctd6,
Urah, Igfbp2, Tmem50a, Prdx1, Cox19, Cpt1a, Snrnp27, Gstp1, Maob, Smim14, Aif1, Ca3, Urod, Pacc1, Rps3a, Cops4, Arl8b, Hspe1, UGT1A6, Sar1b, Atp6v1f, Ndufa5, Nipsnap1, Rps19, Mrpl32,
Psmd2, Dnajb9, Cyp2c11, Trappc13, Ivns1abp, SULT1C1, Kat2b, Psma6, Vdac2, Psmc1, Ppif, Macroh2a1, Uqcrc2, Sub1, Ube2b, Apoa1, Rpp14, Gys2, Stt3b, Bzw1, Tgoln2, Stx5, Arf4, CES5, Cul3,
Npm1, Tmed10, Ppa1, Pbld1, Aldh6a1, Gamt, Cxcl11, Ephx2, Acsm2, Fmc1, Ctsl, Rbp1, Coq7, Tfam, Tmem14c, Esd, Rpl39, Rpl12, Psma2, Rraga, Pold4, Rnf128, Stat3, Psma1, Sirt5,
Gstm1, Gsta3, Nupr1, Atp5po, Derl1, Psme2, Atp5pb, Cdo1, Psmg1, Ugdh, Sod1, Gsta2, Atp6ap2, Ahcy, Plau, Laptm4b, Ywhah, Ndufs7, Scp2, Tnfrsf9, Cept1, Plpp2, Psme1, Timm10, Lsm5, Cyp7a1,
Eif4e2, Fmo1, Ndufb5, Serbp1, Ptgr1, Apoa2, Mtarc1, Fh, Pkp2, Psma5, Tm4sf4, C4bpb, Polr2g, Ssr2, Cd14, Plrg1, Xylb, Acaa1b, Mrps7, S100b, Rps6, Nme1, Nfib, Mtch2, Chchd3,
Ap2m1, Psmc5, Enpp2, Tspan12, Shmt2, Calm2, Ddx27, RGD1561181, Cks1b, Gemin6, Pttg1ip, Phb2, Hprt1, Alad, Fth1, Cdc42, Cp, Apoc1, Fcf1, Itpa, Mdh2, Cycs, Rps10, Pecr, Fabp7,
Gstt3, Mrps12, Usp5, Tyrobp, Etf1, Fech, Cdc50a, Nsun2, Rnls, Uqcrh, Stradb, Vps29

Down-regulated or lower (262):
Aadac, Aadat, Abat, Abcc2, Abcc6, Acads, Acadvl, Acat1, Acly, Acsl1, Acss2, Adh1c, Adora3, Adra2b, Adtrp, Agpat2, Agt, Agxt2, Akr1c14, Akr1d1, Alb, Amacr, Amfr, Ang, Apoa5,
Arap1, Arhgef19, Tat, Atp5f1a, Azgp1, Baat, Babam2, Banf1, Bmal1, Bsg, C3, C4bpa, C9h2orf69, Ccdc22, Ccl6, Cdv3l1, Cebpa, Cert1, Ces1e, Chst10, Churc1, Clpp, Clpx, Col18a1, Cops6,
Copz1, Cox7b, Cpb2, Cpn1, Csad, Csrp1, Ctdsp1, Cth, Ctsc, Cxcl12, Cyp1a2, Cyp2a2, Cyp2e1, Cyp4f6, Dcph1, Dcxr, Ddc, Dgat2, Dhtkd1, Dio1, Dmgdh, Dnajc3, Dynlt3, Ebp, Echdc2,
Eef1b2, Ehhadh, Faap24, Fasn, Fbxo9, Fcna, Fetub, Fgb, Fmo3, Furin, G0s2, Gbe1, Gc, Gck, Gckr, Gclc, Gjb1, Gldc, Glod5, Gls2, Glul, Glyr1, Gnb1, Gnmt, Grhpr,
Guk1, Hacl1, Hadh, Hadhb, Hal, Hao2, Helz2, Hexa, Hikeshi, Hmga2, Hnrnpm, Hp, Hpn, Hrg, Hsd17b10, HSD3B, Hspa5, Hspa8, Hypk, Ibsp, Icam1, Igfbp3, Inhbe, Insig2, Isca2,
Ivd, Kdelr1, Khk, Pnp, Klkb1, Kmt2b, Lamtor4, Lcat, Lipc, Litaf, LOC100125365, LOC120101643, LOC120102456, Lrp1, Lypla1, Macrod1, Mag, Map2k5, Masp2, Mbl1, Mcee, Mgat4b, Mgst1, Mpc1, Mpp1,
Mrfap1, Mrpl15, Mrps5, Msmo1, Mst1, Mvk, Ncln, Ndufb10, Nit1, Nit2, Nlgn2, Notch2, Nptxr, Nr1h3, Nr1h4, Nrep, Nsdhl, Nubp1, Nudt4, Os9, P4hb, Pabir1, Pah, Park7, Pdia3,
Pdia4, Pdia5, Perp, Pgrmc1, Phlda3, Pitpnb, Pklr, Plg, Pmvk, Pon1, Pon2, Ppdpf, Ppp1r14a, Ppp1r3c, Prelid1, Prodh2, Prph, Psmb3, Psmb7, Ran, Rbbp7, Rcl1, Retsat, RGD1565157, Rida,
Rnase4, Rpl32, Rps15, Sdc2, Sdhd, Sec63, Selenbp1, Selenop, Sephs2, Serp1, Serpina3c, Serpina3m, Serping1, Sert1, Sigmar1, Slc19a2, Slc22a18, Slc25a10, Slc25a25, Slc25a30, Slc27a2, Slc38a4, Slpi, Snw1, Sparc,
Srd5a1, Srsf5, Stac3, Stap2, Stmn1, Stmp1, Suclg1, Sult1a1, Sult2a1, Sumo3, Swi5, Tagln2, Taldo1, Tent2, Tgm2, Tln1, Tm9sf2, Tmbim6, Tmem150a, Tmem205, Tmem223, Tmem256, Tmem97, Tmpo, Tsc22d1,
Tsku, Tst, Txn1, Ugp2, Ugt2b15, Uso1, Vkorc1, Vtn, Wdr83os, Wfdc2, Zfp36l1, Znrf1
